# LJP007 A375 24H-WZ-7043-10

Organism: Homo sapiens
Source: Enrichr library LINCS L1000 Chem Pert
Set type: genes differentially expressed after treatment with a drug or compound
Resource: https://clue.io/

Up-regulated or higher (54):
AHNAK, APOD, ARL4A, BEX1, CA12, CD24, CDK19, CEP15, CHIC2, CHRDL1, CNOT4, COLEC12, CYBA, CYP51A1, DDX3Y, DHCR24, DUSP5, EIF1AY, EIF4B, EMP1, ENC1, FASN, GJA1, GSTA4, HMGCS1,
HMOX1, HP, IDI1, KDM5D, KRT15, LDOC1, LRBA, LTF, LXN, MLPH, MSMO1, MUC5B, NID2, NOTCH1, PLIN2, PRKAR2B, RAB2A, RPL37A, RPL38, SCD, SQLE, STC1, STK10, SYT1, TARP,
TBC1D9, TENT5C, UCHL1, UCP2

Down-regulated or lower (35):
- ACTA1 (actin alpha 1, skeletal muscle)
- ATG3 (autophagy related 3)
- BID (BH3 interacting domain death agonist)
- CA2 (carbonic anhydrase 2)
- CSRP2 (cysteine and glycine rich protein 2)
- FOLR1 (folate receptor alpha)
- GRWD1 (glutamate rich WD repeat containing 1)
- GTPBP8 (GTP binding protein 8)
- HLA-DQA1 (major histocompatibility complex, class II, DQ alpha 1)
- IGFBP7 (insulin like growth factor binding protein 7)
- IL2RG (interleukin 2 receptor subunit gamma)
- ISG15 (ISG15 ubiquitin like modifier)
- ITGA6 (integrin subunit alpha 6)
- KIF14 (kinesin family member 14)
- KRT7 (keratin 7)
- LYZ (lysozyme)
- MNDA (myeloid cell nuclear differentiation antigen)
- MTMR1 (myotubularin related protein 1)
- PKM (pyruvate kinase M1/2)
- PLLP (plasmolipin)
- PRMT1 (protein arginine methyltransferase 1)
- PSPH (phosphoserine phosphatase)
- RAB4A (RAB4A, member RAS oncogene family)
- RGS2 (regulator of G protein signaling 2)
- RPS6KA1 (ribosomal protein S6 kinase A1)
- RTN1 (reticulon 1)
- SEPTIN10 (septin 10)
- SNX7 (sorting nexin 7)
- TFPI2 (tissue factor pathway inhibitor 2)
- TNFSF10 (TNF superfamily member 10)
- TNNC1 (troponin C1, slow skeletal and cardiac type)
- TOP2A (DNA topoisomerase II alpha)
- TRAF4 (TNF receptor associated factor 4)
- VDAC1 (voltage dependent anion channel 1)
- WWTR1 (WW domain containing transcription regulator 1)
